# GSE199606_2_v_0_csf2_mouse

Organism: Mus musculus (genes given as human orthologs)
Source: Harmonizome dataset RummaGEO Gene Perturbation Signatures
Set type: gene perturbation
Association: gene-gene perturbation associations by differential expression of genes across RNA-seq samples from NCBI GEO
Measurement: gene expression by RNA-seq

wt 12h lung sex female strain c57bl/6n treated ricin time (h) 12 wild type cells vs ko 72h lung sex female strain c57bl/6n treated ricin time (h) 72 csf2ra / cells (RummaGEO, )

Increased expression (32):
- AAAS (aladin WD repeat nucleoporin)
- ARMC12 (armadillo repeat containing 12)
- ASIC5 (acid sensing ion channel subunit family member 5)
- BPIFB2 (BPI fold containing family B member 2)
- CCK (cholecystokinin)
- CMSS1 (cms1 ribosomal small subunit homolog)
- CPT1C (carnitine palmitoyltransferase 1C)
- CTC1 (CST telomere replication complex component 1)
- GP1BB (glycoprotein Ib platelet subunit beta)
- GRXCR2 (glutaredoxin and cysteine rich domain containing 2)
- HPGDS (hematopoietic prostaglandin D synthase)
- HTR4 (5-hydroxytryptamine receptor 4)
- IFI27L2 (interferon alpha inducible protein 27 like 2)
- KCNJ4 (potassium inwardly rectifying channel subfamily J member 4)
- MDK (midkine)
- NHEJ1 (non-homologous end joining factor 1)
- NR5A1 (nuclear receptor subfamily 5 group A member 1)
- PADI6 (peptidyl arginine deiminase 6)
- PGF (placental growth factor)
- POC1A (POC1 centriolar protein A)
- PSRC1 (proline and serine rich coiled-coil 1)
- PYROXD2 (pyridine nucleotide-disulphide oxidoreductase domain 2)
- RAMP3 (receptor activity modifying protein 3)
- RASGRF1 (Ras protein specific guanine nucleotide releasing factor 1)
- SCART1 (scavenger receptor family member expressed on T cells 1)
- SLC32A1 (solute carrier family 32 member 1)
- SLC75A1 (solute carrier family 75 member 1)
- TMEM219 (transmembrane protein 219)
- TNFSF11 (TNF superfamily member 11)
- TREM2 (triggering receptor expressed on myeloid cells 2)
- TTC13 (tetratricopeptide repeat domain 13)
- UAP1L1 (UDP-N-acetylglucosamine pyrophosphorylase 1 like 1)

Decreased expression (27):
- ARHGEF38 (Rho guanine nucleotide exchange factor 38)
- CCND2 (cyclin D2)
- CPNE4 (copine 4)
- F2RL2 (coagulation factor II thrombin receptor like 2)
- FABP1 (fatty acid binding protein 1)
- HDHD2 (haloacid dehalogenase like hydrolase domain containing 2)
- HTR2C (5-hydroxytryptamine receptor 2C)
- KERA (keratocan)
- KIAA0232 (KIAA0232)
- KLRG1 (killer cell lectin like receptor G1)
- KMO (kynurenine 3-monooxygenase)
- LFNG (LFNG O-fucosylpeptide 3-beta-N-acetylglucosaminyltransferase)
- MPG (N-methylpurine DNA glycosylase)
- MYD88 (MYD88 innate immune signal transduction adaptor)
- MYOG (myogenin)
- NAAA (N-acylethanolamine acid amidase)
- NBAS (NBAS subunit of NRZ tethering complex)
- PRKCQ (protein kinase C theta)
- RFLNA (refilin A)
- RGS9 (regulator of G protein signaling 9)
- SAMD8 (sterile alpha motif domain containing 8)
- SH2D7 (SH2 domain containing 7)
- TECRL (trans-2,3-enoyl-CoA reductase like)
- TFEC (transcription factor EC)
- TNFRSF9 (TNF receptor superfamily member 9)
- UBN2 (ubinuclein 2)
- WNT2B (Wnt family member 2B)

Study: GSE199606
Link: https://rummageo.com/term-search?q=GSE199606
